Organism: Homo sapiens
Source: Harmonizome dataset NIBR DRUG-seq U2OS MoA Box Gene Expression Profiles
Set type: drug perturbation
Association: gene-drug perturbation associations by differential expression of gene following drug perturbation
Measurement: gene expression by RNA-seq

Increased expression (2):
- RPS29 (ribosomal protein S29)
- RPL38 (ribosomal protein L38)

Decreased expression (3):
SIN3B, LRRC37B, PPIC

Gene list: BC-87-ZP43_1uM
Dose=1uM, alpha-Cyano-4-hydroxycinnamic acid, Monocarboxylate Transporter 1 (MCT1) Inhibitors targeting SLC16A1 (Novartis, 5328791)
Link: https://pubchem.ncbi.nlm.nih.gov/compound/5328791
